# CPC018 A375 6H-mek1/2 inhibitor-10.0

Organism: Homo sapiens
Source: Enrichr library LINCS L1000 Chem Pert
Set type: genes differentially expressed after treatment with a drug or compound
Resource: https://clue.io/

Up-regulated or higher (11):
- AGL (amylo-alpha-1,6-glucosidase and 4-alpha-glucanotransferase)
- BBIP1 (BBSome interacting protein 1)
- EBP (EBP cholestenol delta-isomerase)
- CRYZ (crystallin zeta)
- MPC2 (mitochondrial pyruvate carrier 2)
- PPP2R5D (protein phosphatase 2 regulatory subunit B'delta)
- NPM1 (nucleophosmin 1)
- ATIC (5-aminoimidazole-4-carboxamide ribonucleotide formyltransferase/IMP cyclohydrolase)
- NPR2 (natriuretic peptide receptor 2)
- OXCT1 (3-oxoacid CoA-transferase 1)
- ABCB6 (ATP binding cassette subfamily B member 6 (LAN blood group))

Down-regulated or lower (107):
BHLHE40, MTERF3, GRIK1, AP1M2, SH3BP5, CNPY2, PRAF2, HSD17B11, ATRX, ALX3, CDC40, HEMK1, GTF3C2, DIRAS3, GAPDH, RUVBL1, CDV3, YJU2, EN1, CARMIL1, DYNC1I1, BAHCC1, ARHGAP25, PRPF18, LINC01565,
APBA1, OR2W1, MBOAT7, AK2, APOBR, AP2S1, CCL5, H3C8, FOXN3, ATP2B1, BLCAP, CEP131, UBE2C, AKT1, HNRNPAB, IL4R, CHMP1B, DHRS9, ADAM23, HCN2, ATXN2L, SMNDC1, SLC14A2, H2BC8, GPAA1,
ABCA5, ARHGEF3, CEP72, JPT2, ARHGAP35, FBXO11, KIF14, AMFR, EIF1AX, FAM149B1, DSC3, ABCA6, ASIC2, ENTREP3, DDX3X, ATP6V0A2, ARIH1, NALF1, CALU, EPHA3, LDLRAP1, CTNNAL1, LAMP5, CPN2, OGT,
CDKN2D, FAM153A, HLA-DMA, CA4, DTNB, BMP10, EHMT1, CCR9, CEP290, CTBP2, KCNJ16, GPR22, PTPRC, AKR1B1, CDK12, CTSS, SGF29, ADAMTS7, CCDC144A, ALG12, WASHC3, ATP2C1, HFE, ADAM12, APPBP2,
AMACR, LIMCH1, GPATCH1, HDAC6, ACSBG1, IKBKB, ATP11A
